Organism: Homo sapiens
Source: CM4AI KOLF21J CRISPRi Gene Perturbation Atlas, Harmonizome

Up-regulated genes (271):
ABCC3, ABHD1, ACTL7A, ADCY4, ADGRA1, ADGRF5, ADH1A, ADRA1A, AKR1D1, ANAPC5, ANKRD22, AOC3, APOL1, ARHGAP36, ARMC2, ASB12, ATP1A4, ATP6V1D, ATP6V1G1, ATXN7L2, BCL2L15, BEST3, BTNL2, C11orf86, C13orf42,
C17orf114, C1orf105, C2CD2L, C5orf46, C6orf58, CA5A, CAPN9, CARD9, CCDC17, CCL27, CCR3, CDC42SE2, CDCP1, CDH17, CDK5R2, CEP295NL, CER1, CFAP119, CFAP54, CFAP74, CHAMP1, CHRNB4, CHST2, CLEC14A, CNTF,
COL23A1, CPA6, CRB1, CRX, CST7, CTRL, CTSC, CXCR5, CXorf58, CYP26A1, CYP2C19, DDX4, DENND4B, DERL2, DESI1, DLX4, DMWD, DND1, DNPEP, DOK7, DRC7, DRICH1, DUSP2, DYDC1, EDAR,
EMILIN3, ENPP6, ERAP2, ERCC8, ESR1, ETV2, EVPL, F7, FAM186A, FANCA, FBXL7, FGF13, FGF20, FIBIN, FLI1, FNDC7, FOXS1, FRMD3, FTO, GCM2, GDPD3, GFAP, GJC2, GLRA1, GLYATL2,
GOT2, GPC3, GPR37L1, GPR61, GPR68, GRAP, GRB2, GTSF1, HDAC1, HELLS, HHIPL2, HJURP, HRH1, HS6ST3, HSD3B7, HTR3E, ICAM3, IFI16, IFI27, IL31RA, IL5, INHBE, IZUMO3, KATNAL1, KCNIP3,
KCNJ8, KCNS1, KLK5, LAMP3, LBHD1, LBP, LILRA6, LMNTD2, LOC124903233, LOC124904542, LRRC46, LY6G6C, LY96, LYL1, MAGEA4, MAGEC3, MAGIX, MAP2K5, MAP4K3, MC5R, MCF2L, MFSD1, MID2, MINDY4B, MOCS2,
MPP4, MS4A7, MST1, MSX1, MYF5, MYH2, NAPSA, NNMT, NOX1, NPIPA8, NPPB, NPSR1, NRGN, NTN5, NYAP2, OAT, OLR1, OOSP3, OPRK1, OR14A16, OR2T8, OR5B2, OSGIN1, OTOS, PABPC1L2B,
PAG1, PANO1, PCDH11X, PCDH8, PCSK1N, PDCL2, PDK4, PIGH, PLAC8, PLCZ1, POF1B, PPFIA3, PPP1R16B, PRDM16, PRRT4, PSMC3, PTH2R, PVALEF, PVRIG, PXDC1, RAB40A, RAG2, RAPSN, REM2, RGS8,
RNF40, RORB, RORC, RSAD2, SEC24B, SERTM1, SIPA1, SKI, SLC10A4, SLC23A1, SLC25A45, SLC35D4, SLC37A2, SLC3A2, SLC60A2, SLC6A1, SLC6A2, SMAD5, SMIM11, SNTN, SON, SPDYE12, SPDYE9, SPMIP9, SPTB,
SRGN, ST6GALNAC2, STX11, SULT1C4, SYCP3, SYNDIG1, TAFA3, TAL2, TAOK2, TAS1R1, TAS2R46, TBC1D31, TCIM, TERB1, TEX46, TG, THTPA, TLR3, TMC4, TMEM132D, TNFRSF10B, TNFSF13B, TRAF3, TREML1, TSKS,
TTBK1, TTLL8, TUSC3, TWIST1, UMPS, UPB1, UPK3BL1, VRK1, VSIR, WAS, WDR36, WDR93, WFDC11, WFDC13, ZBED6, ZCCHC14, ZEB2, ZNF16, ZNF253, ZNF521, ZNF597

Silenced gene: COL16A1
